Set: HA-1004
Species: Homo sapiens
Database: Enrichr library LINCS L1000 Chem Pert Consensus Sigs
Set type: genes differentially expressed after treatment with a drug or compound
Resource: https://maayanlab.cloud/sigcom-lincs/#/Download

Up-regulated or higher (247):
ADAMTS3, ADH1B, ADH5, ADIPOQ, AEBP1, AKR7A2, AMDHD2, AMIGO2, ANXA2, ANXA5, APOD, ATG3, BAD, BARD1, BCHE, BHLHE41, BMPR1A, BOP1, BZW2, C2CD5, CALML5, CARD10, CASP2, CCN3, CCNF,
CD1E, CD36, CDC42EP3, CDC42EP4, CDC45, CDH6, CDK1, CDKN2C, CENPU, CETN2, CFD, CHN1, CHRDL1, CILP, CLMN, COL1A2, COL21A1, COL3A1, COL4A1, COL6A2, COPS7A, CREB1, CRIP1, CRYBG1, CST6,
CTBP1, CXCL14, CYP4B1, DCAF16, DCLRE1C, DDX3Y, DGKZ, DHRS11, DICER1, DIO2, DPYSL2, DSC1, DTL, E2F2, E2F8, ECT2, EDNRA, EFHD2, EIF1AY, EIF1B, EIF3H, ELF2, ENC1, ESD, ESF1,
EXOSC4, EXOSC5, EZH2, FABP4, FAM3C, FBXL5, FGF13, FLRT3, FMO2, GALC, GAS1, GINS1, GRAMD4, GTF3A, HBB, HELLS, HEY1, HIC2, HIRA, HMGB2, HOPX, IARS2, IL13RA2, IRF8, JADE2,
KANK2, KAT2B, KDM5D, KLHL9, LAMA4, LAMP5, LAP3, LDOC1, LEF1, LGALS3, LMNB1, LPL, LRRC17, LUM, LY6E, LY86, MAD2L1, MAGEA1, MAGEA12, MAGEA3, MAGEA4, MAGEA6, MAMLD1, MARCKSL1, MEIS1,
MFHAS1, MGP, MME, MMP16, MREG, MTERF3, MTMR1, MYB, MYCN, NAA15, NEK2, NID1, NLGN1, NOTCH2, NOTCH2NLA, NR2F1, NUDT11, NUSAP1, OAT, OSR2, PAGE1, PAK1IP1, PAPSS2, PBK, PBX1,
PCDH9, PCLAF, PCOLCE2, PDGFC, PDZD2, PEX11A, PFKM, PLCB1, PLEKHF2, PLN, PLXNA1, PNMA1, POLE2, POLR3G, POPDC3, POSTN, PPARG, PPOX, PRPF4, PRPS2, PSMF1, PTGDS, PTPRZ1, RAB20, RBM3,
RBM38, RBM47, REEP1, RFC3, RIN2, RPS4Y1, RPS5, RPS6KA5, RRM2, S100A6, SEMA3C, SEMA5A, SEPHS1, SERPINF1, SH3BGRL, SIX2, SKP2, SLBP, SLC26A2, SLIT2, SLITRK5, SOCS1, SORBS3, SP3, SPARCL1,
SPIB, SPON1, SPRY2, SPRY4, SRPX, SSBP2, STK10, SUCLA2, SUV39H1, SYBU, SYT1, TCF4, TCL1A, TDP2, TEAD4, TFAP2C, TGFB1I1, THY1, TIMM17B, TIMM9, TIMP4, TLK2, TLR4, TMEM100, TMEM243,
TMX4, TNS3, TOP2A, TOR3A, TPM2, TPSAB1, TPSB2, TRHDE, TRIB2, TRIM13, TRPS1, TSEN34, TWIST1, TXNDC9, UBE2E3, UBL4A, UBR7, UCP2, ZBTB18, ZNF185, ZNF589, ZWINT

Down-regulated or lower (247):
PRG2, POLD4, BCAT1, MMP10, MS4A3, P3H2, P4HA2, DPP3, NUPR1, EPS8L2, GALNT2, MAFF, GNAI1, YIF1A, IRS2, CRYAB, PRKACB, RRBP1, CEACAM6, SORBS2, ELANE, CLC, DLK1, USP9X, AGTR1,
CAMTA1, MAST4, HACD3, PRKCH, RTN2, CES1, DNAJC12, CCN2, NMRK1, ZC3H12A, SAT1, BAMBI, PEBP1, AOPEP, CD55, COBL, PPM1H, PTPRK, CHI3L1, AKR1C2, APOL1, SLC7A5, GOLGA8A, C4BPB, LRRC59,
ABCC1, PC, ANXA3, NDRG1, PPBP, GRAMD2B, GOT1, VCP, ORMDL2, ORM1, GOLGA8H, MTUS1, ARG2, TPD52L1, CXCL3, CTSS, AGT, TARBP1, NDFIP1, DDIT3, HSD17B12, KYNU, HSD17B6, PSTPIP2, DHCR24,
SELENOP, CADM1, DEFA4, SLC6A14, RPS27L, ITGA6, ASS1, PRTN3, TMPRSS2, PMEPA1, STAT4, AZU1, EEIG1, FLNB, CD40, SERPINB5, PSAT1, GIMAP4, PCSK6, ABCC5, SLC2A5, SHC1, PIK3IP1, FAM171A1, TNFAIP3,
HBEGF, FSCN1, CDR2L, EGR1, RHOB, GADD45A, ABHD6, REEP5, KIF5C, MSN, MYO1B, EVI2A, ITIH2, LGMN, GCNT3, DUOX2, CAVIN2, NFKBIA, SC5D, C2CD2, ALB, CHAC1, CAP1, F2RL1, ZDHHC11,
ETS2, SMAD3, TUBA4A, CDKN1A, TMBIM1, ZFAND5, CXCL2, KRT15, ELL2, DNM1L, TNFRSF12A, CCL20, COTL1, ACKR3, HK1, CPE, STOM, VNN1, RCBTB2, GOLT1B, JPT2, AREG, HMOX1, MMP7, CSRP1,
SERPINB9, ADM, TPM4, ATF3, SOD2, DEFB1, CD163, STC2, IFITM2, PLOD1, TM4SF1, HSPA5, SLC3A2, IFI27, RASGRP3, ITM2A, MAP1LC3B, ABHD4, SAA4, TCN1, HERPUD1, TIPARP, CITED2, RBP1, ANXA1,
CXCL5, UGT2B28, KLF9, IKZF1, CEMIP, DSP, GRB10, MYDGF, ADGRE5, CLDN1, ATP9A, SORD, SMC1A, AMPD3, SLC39A14, IRF6, MPO, CXCL6, CLEC5A, PLS3, S100P, CD69, CXCL8, RND1, LITAF,
CSRP2, MMP12, HSPG2, RARRES2, MDFIC, NCAM1, CTSG, AKR1B10, TNFRSF10B, SELL, RCAN1, ABAT, DDIT4, SAMSN1, DNAJB2, CXCL1, SLC2A10, LTF, CCN1, TACSTD2, LCN2, HGSNAT, GABARAPL1, GABRP, MAGED2,
DNAJC6, MX1, EFNA1, PIEZO1, CYTIP, DHRS9, FOSL1, HYAL1, CDA, CD59, CREB3L2, CCL4, CERS2, FOSB, PLA2G2A, SLPI, AKR1C1, SLC7A11, SQSTM1, PEG3, AZGP1, TARP
